Organism: Homo sapiens
Source: Enrichr library LINCS L1000 Chem Pert
Set type: genes differentially expressed after treatment with a drug or compound
Resource: https://clue.io/

Up-regulated or higher (28):
- DLGAP1 (DLG associated protein 1)
- IGF1R (insulin like growth factor 1 receptor)
- CLCN7 (Cl-/H+ antiporter 7)
- EP400 (E1A binding protein p400)
- DLGAP4 (DLG associated protein 4)
- CLEC7A (C-type lectin domain containing 7A)
- MFSD1 (major facilitator superfamily domain containing 1)
- CACYBP (calcyclin binding protein)
- DSG2 (desmoglein 2)
- AKAP9 (A-kinase anchoring protein 9)
- IL22RA1 (interleukin 22 receptor subunit alpha 1)
- DENR (density regulated re-initiation and release factor)
- CIZ1 (CDKN1A interacting zinc finger protein 1)
- MVB12B (multivesicular body subunit 12B)
- CFAP45 (cilia and flagella associated protein 45)
- CBFA2T2 (CBFA2/RUNX1 partner transcriptional co-repressor 2)
- ABL1 (ABL proto-oncogene 1, non-receptor tyrosine kinase)
- NOTCH1 (notch receptor 1)
- ARHGAP28 (Rho GTPase activating protein 28)
- BATF (basic leucine zipper ATF-like transcription factor)
- EIF5A (eukaryotic translation initiation factor 5A)
- NAXD (NAD(P)HX dehydratase)
- ADRB3 (adrenoceptor beta 3)
- CLTA (clathrin light chain A)
- BMP3 (bone morphogenetic protein 3)
- CA12 (carbonic anhydrase 12)
- ZNF821 (zinc finger protein 821)
- CDK2 (cyclin dependent kinase 2)

Down-regulated or lower (4):
IPO13 OR1D2 PPP2R5D PTMA

Gene list: CPC016 HT29 6H-l-741,626-10.0
